Gene list: MET knockdown 96h HEPG2
Species: Homo sapiens
Database: Enrichr library L1000 Kinase and GPCR Perturbations
Set type: genes differentially expressed after knockdown, knockout, mutation or overexpression of the named gene
Resource: https://clue.io/

Up-regulated or higher (300):
ABCC6, ACHE, ADAM3A, ADAMTS13, ADCY2, ADGB, AFDN, ALX4, AMELX, ARHGAP17, ARHGEF15, ASMT, ATF6B, ATN1, ATPAF2, ATXN8OS, B3GALT2, BBOX1, BHMT, BIRC7, BLTP1, BTN2A3P, C19orf73, C22orf46P, C2CD3,
C3orf36, C5AR2, CACNA1G, CACNA2D1, CCDC144A, CCZ1, CD226, CDC14A, CDS2, CELF1, CENPO, CFAP44, CFAP68, CFAP69, CHAT, CHD2, CHD5, CHRNB4, CIB2, CLDN11, CNGB1, CNOT4, COX10, CRACDL, CREBBP,
CRHR1, CTIF, CYRIB, CYSLTR1, CZIB, DCC, DCHS2, DDR1-DT, DGLUCY, DLGAP2, DLST, DLX4, DNAH3, DNAH9, DNAI1, DNAI4, DOK2, DPF3, DRG2, E4F1, EDN2, EFCAB6, EFNA5, ELAC2, EPB41L5,
EPS15L1, ERICH1, ESS2, FAM215A, FAT2, FGFR2, FLJ11292, FN3K, FOXD3, FSTL4, FUT3, FZD9, GABRA4, GCNT4, GDPD5, GGA1, GLP1R, GNAT1, GNB1L, GPR4, GPR45, GPR63, GPR75, GRIK4, GRIN2B,
GRIP2, GRM7, H2AC15, H2AX, H2BC15, H3C3, H3C8, HAUS5, HCG9, HCN4, HCRTR1, HECW1, HIF3A, HOXC8, HS3ST3B1, HYAL4, HYDIN, IBA57, ID2, IFNA21, IFNA6, IFT54, IGF2-AS, IGHMBP2, IGSF6,
IGSF9B, IMPDH2, IMPG2, IRF2BP1, IRS4, ISOC1, KCNE2, KIF26B, KNTC1, KRT38, L3MBTL1, LETM1, LGALS9, LIPA, LLPH, LOC100130331, LOC100131510, LOC100131825, LOC100505960, LOC1720, LOC399904, LOC441204, LOC729164, LRRC23, LRRN2,
MAGIX, MAPK11, MAPK8IP1, MASP1, MAST1, MC2R, MC3R, MED25, MEOX2, MGC13053, MKRN7P, MLNR, MSL3, MTCL2, MTSS2, MYH14, MYT1, NCOR1, NEK11, NEU3, NEUROG1, NF1, NFKBIL1, NOD1, NOTCH1,
NPRL3, NPVF, NRIP2, NXF1, NXF2, NXPH4, OR10H1, OR1E1, OR2H2, OR5I1, OR7C1, OTOR, OTUD7B, P2RX6, PABPN1, PAPOLB, PARD6B, PAX3, PBOV1, PCDHB1, PCDHGA11, PDE12, PHC3, PHF24, PLAAT2,
PLCB2, PLCH1, PLPPR3, PNKP, POU1F1, POU4F3, PPFIA3, PPP4R4, PRIM2, PRKACA, PRKAR1B, PRPF31, PRY, PVT1, RAB11B, RAB30, RALGDS, RAP1A, RAPGEF5, RASGRF1, RBMY2FP, RBPJL, RCVRN, RFPL1, RFX3,
RGR, RGS6, RIBC2, RIPK1, RPA4, RUNX2, SARS2, SCAPER, SCN1B, SCN2B, SCN8A, SIK2, SKAP1, SLC22A13, SLC22A6, SLC2A11, SLC34A1, SLC4A10, SLC4A5, SLC7A10, SLITRK3, SMARCA1, SMG6, SNX13, SPICE1,
SPIN2A, SPN, SPTB, SPTBN5, ST3GAL5, ST7, ST8SIA5, STX2, SULT1E1, SYNGR4, TAS2R8, TBC1D22A, TBX1, TBX5, TBX6, TET3, TEX12, TFCP2L1, TMEM134, TNFSF18, TNNI3K, TRAP1, TRAPPC2L, TRHR, TRIM46,
TRMT44, TTC21B, TTLL5, TTYH1, UBE3A, VHL, VPS52, VSX1, WDR73, WIF1, WIZ, WWP2, ZBTB33, ZBTB7A, ZNF197, ZNF235, ZNF343, ZNF444, ZNF471, ZNF480, ZNF550, ZNF614, ZNF695, ZNF81, ZSCAN2

Down-regulated or lower (300):
NAGLU, SZRD1, CEBPB, PIN1P1, ZNF467, MCMBP, PTPN12, TPRA1, DICER1, CYP20A1, GNAS, SLC25A16, ARHGAP1, CLTB, MED8, ZNF510, CTNS, VOPP1, NUP188, FMO1, POLR2H, GPSM3, ITGB3, IKBKE, VWA7,
TMCO1, ZDHHC3, ADRA1A, GPN1, RORB, CLDN9, PSMB5, SPG21, AURKA, SSTR1, RMDN3, TRBV10-2, MAPK13, PAX8, CSNK1A1, CD68, CCDC59, HEXA, MPP1, SLC38A2, UPK1A, RRAGA, STOML1, XPA, ZSWIM8,
PPP2R3C, DDX46, ERP44, SLITRK2, PTGER3, JPH2, GMEB2, ZNF106, SQSTM1, TYW1, TBL3, AEN, EEF1A1, GPR18, GPR107, SMPD1, HDHD3, PSMD2, MAP1LC3C, HTR7P1, ZFYVE26, SLC35H1, ZFP37, CYLC1, ZNF274,
CHST11, FOXB1, RPS12, RABIF, ERO1A, IDH1, RPL11, SPTLC2, RPL41, VSTM4, CIZ1, EIF5A, CCDC134, DMAC2L, NDUFA9, BLMH, SLC61A1, SHH, BPNT2, NUDT13, SURF1, ATP6V0A2, PDCL, PURG, LINC00474,
ADAMTS2, B4GALT1, TEP1, RPSA, C6orf120, LHX5, TLR7, CLN5, BACH2, ARHGEF2, KCNH2, PRPF38B, PCDHB11, ZNF45, PTPN3, NIF3L1, LINC01711, SLC6A20, CENPA, VKORC1, CLPP, ANXA7, FCGR1BP, RAB22A, CABP2,
TOR1A, RNFT1, PCMT1, MAP2K2, TRMO, SLC38A12, LCAT, BTBD7, OR7A17, C1QTNF3, ALG3, NUCB2, ZHX3, SOS2, NNT, MON2, ZC3H13, SCIN, FOXC2, CUL5, LBR, SEMA3B, PSME1, VAPB, RAB1A,
CRYGC, PGM1, NOL4, TOR1AIP1, PELI2, CHRNA6, PLPPR2, PROS1, H3C1, S100A4, NAA80, SEC13, GOSR2, SPAG7, FPR1, POLR1E, RPS16, H4C1, NDST1, TYW2, DOK3, H1-5, RPL17, BID, CAMK2N1,
SLC16A7, GSTT2, RPL29, PIGC, CDKN2D, XPOT, TNK2, BRMS1, ITK, KCNK7, SLC9A5, NOCT, CNIH1, TMED3, USP19, RPLP0, SDF2L1, STX16, DNAJC3, RPL7A, SYNGR3, SH3PXD2A, EGLN1, MT1X, GUCA1B,
PLA1A, KIF1C, TMEM143, NUP107, HSPA8, PTPRJ, DCAF10, KRT23, FAABTP, BCAP29, PCBP3, CHRNA4, PES1, RPL7, SNX11, SERINC1, PPM1B, KRT18, NBN, GDF15, AP2S1, DLG5, POP1, GTF2A2, IL4,
MLLT10, COPB2, COMMD4, KAT8, EXOSC2, TBL2, RLIG1, KEAP1, BORCS8, MCPH1, COX8A, CHMP4A, TASOR2, MIR622, STAG2, BORCS6, ENTPD2, ANP32B, EXOSC7, GLG1, SUPT20H, SVIL, BCL7B, NUP37, TBXAS1,
PMS2P1, RPL19, DAP3, MTR, CLCC1, DDX47, MOS, MT2A, PSMD9, FOSL1, ABCA12, CLN6, ATOSB, TMX1, RXYLT1, MARS1, CSF2, SLC49A3, TIMP4, CHRNB1, EVI5, ANAPC13, ANKHD1, UBE3C, MNX1,
ATG101, VAMP5, F2RL3, COA1, DES, GCNT2, PPP1CA, NIPA2, LINC01963, AP2M1, EVPL, PCBD1, GRAP, RCAN3, TRIP10, POMGNT1, SLC35F2, STXBP2, SACK1E, ZNF280A, LGALS1, CEACAM6, GRM1, BET1L, SMAD9
